Organism: Homo sapiens
Source: Harmonizome dataset LINCS L1000 CMAP Signatures of Differentially Expressed Genes for Small Molecules
Set type: small molecule perturbation
Association: gene-small molecule associations by differential expression of gene following small molecule perturbation
Measurement: gene expression by L1000 assay

Increased expression (86):
- RAI14 (retinoic acid induced 14)
- KLK5 (kallikrein related peptidase 5)
- MICAL3 (microtubule associated monooxygenase, calponin and LIM domain containing 3)
- TMEM158 (transmembrane protein 158)
- CTBP2 (C-terminal binding protein 2)
- FGFR2 (fibroblast growth factor receptor 2)
- SEZ6L2 (seizure related 6 homolog like 2)
- CSTA (cystatin A)
- CRABP2 (cellular retinoic acid binding protein 2)
- GULP1 (GULP PTB domain containing engulfment adaptor 1)
- MSMB (microseminoprotein beta)
- HOXB2 (homeobox B2)
- CALML3 (calmodulin like 3)
- TFAP2A (transcription factor AP-2 alpha)
- FRZB (frizzled related protein)
- SERPINB2 (serpin family B member 2)
- MBOAT7 (membrane bound acylglycerophosphatidylinositol O-acyltransferase MBOAT7)
- PIK3CA (phosphatidylinositol-4,5-bisphosphate 3-kinase catalytic subunit alpha)
- SCGB1D2 (secretoglobin family 1D member 2)
- CYP4B1 (cytochrome P450 family 4 subfamily B member 1)
- SYNGR1 (synaptogyrin 1)
- GP2 (glycoprotein 2)
- HSPA4 (heat shock protein family A (Hsp70) member 4)
- JCHAIN (joining chain of multimeric IgA and IgM)
- PLA2G4A (phospholipase A2 group IVA)
- TESK1 (testis associated actin remodelling kinase 1)
- ID4 (inhibitor of DNA binding 4)
- CCN3 (cellular communication network factor 3)
- TNFSF10 (TNF superfamily member 10)
- REL (REL proto-oncogene, NF-kB subunit)
- HK2 (hexokinase 2)
- IGKV4-1 (immunoglobulin kappa variable 4-1)
- RNASE1 (ribonuclease A family member 1, pancreatic)
- H2AC8 (H2A clustered histone 8)
- RAB21 (RAB21, member RAS oncogene family)
- SUPV3L1 (Suv3 like RNA helicase)
- GSTA1 (glutathione S-transferase alpha 1)
- TIPARP (TCDD inducible poly(ADP-ribose) polymerase)
- CASP10 (caspase 10)
- CHGB (chromogranin B)
- IPO13 (importin 13)
- RGCC (regulator of cell cycle)
- SLC5A3 (solute carrier family 5 member 3)
- EPHA3 (EPH receptor A3)
- HLA-F (major histocompatibility complex, class I, F)
- FOXF2 (forkhead box F2)
- DCT (dopachrome tautomerase)
- SLC27A3 (solute carrier family 27 member 3)
- PLPP3 (phospholipid phosphatase 3)
- FOLR1 (folate receptor alpha)
- AQP3 (aquaporin 3 (Gill blood group))
- CD24 (CD24 molecule)
- HLA-B (major histocompatibility complex, class I, B)
- H1-2 (H1.2 linker histone, cluster member)
- TBXA2R (thromboxane A2 receptor)
- SCGB2A2 (secretoglobin family 2A member 2)
- NXN (nucleoredoxin)
- MLPH (melanophilin)
- PCK2 (phosphoenolpyruvate carboxykinase 2, mitochondrial)
- NR4A3 (nuclear receptor subfamily 4 group A member 3)
- ARG2 (arginase 2)
- H2BC5 (H2B clustered histone 5)
- CKB (creatine kinase B)
- H2BC21 (H2B clustered histone 21)
- LDOC1 (LDOC1 regulator of NFKB signaling)
- HOPX (HOP homeobox)
- CDC42EP3 (CDC42 effector protein 3)
- HLA-DPA1 (major histocompatibility complex, class II, DP alpha 1)
- LTF (lactotransferrin)
- SCGB2A1 (secretoglobin family 2A member 1)
- S100A7 (S100 calcium binding protein A7)
- RAB26 (RAB26, member RAS oncogene family)
- EZR (ezrin)
- MYH10 (myosin heavy chain 10)
- AMDHD2 (amidohydrolase domain containing 2)
- SLPI (secretory leukocyte peptidase inhibitor)
- NVL (nuclear VCP like)
- SGK1 (serum/glucocorticoid regulated kinase 1)
- RETREG1 (reticulophagy regulator 1)
- CTNND1 (catenin delta 1)
- CRIM1 (cysteine rich transmembrane BMP regulator 1)
- VTCN1 (V-set domain containing T cell activation inhibitor 1)
- PRUNE2 (prune homolog 2 with BCH domain)
- PEG10 (paternally expressed 10)
- RNF19B (ring finger protein 19B)
- STC1 (stanniocalcin 1)

Decreased expression (62):
GPX3, TM9SF3, TOMM20, DECR1, CYP1B1, TFF1, SCD, SPINK1, C1R, TGFBR2, NCBP2, AREG, TNS1, 1060P11.3, TCN1, AKR1C2, IGF1, GGPS1, GOLGA8B, AIF1, PDGFC, RBM34, LAMC2, TNFRSF10B, LTBP3,
TUBB2B, ZCCHC24, MS4A4A, THBS4, PHLDA1, ALDH1A1, LTBP1, SERPINA3, RGS2, BMI1, H1-0, GPX2, GABRE, FCGR1BP, VCAN, PCDH9, SPTAN1, ANXA3, IL6ST, ABCC3, NGRN, BST2, SLC20A1, SQLE, TNC,
ACACB, GOLGA8A, IDS, IGFBP2, ABHD2, CD163, RPS27L, TXNDC9, SYNM, HOXC6, PMEPA1, C1S

Set: BRD-K00234327_RU 24969_HCC515_24.0_h_10.0_um
